# GSE110178 2 V 6 TRANYLCYPROMINE MOUSE

Organism: Mus musculus
Source: Enrichr library RummaGEO DrugPerturbations 2025
Set type: genes differentially expressed after treatment with a drug or compound
Resource: https://rummageo.com/

Up-regulated or higher (634):
Abcb1b, Abcc3, Abcd1, Acad8, Acox3, Acy3, Adam17, Adam8, Adam9, Add3, Adgre1, Adora2b, Afap1l1, Agpat3, Agps, Ahcyl2, Akap3, Akna, Alas1, Aldh1b1, Aldh3b1, Alox5ap, Amot, Ank, Ano10,
Anxa1, Anxa5, Anxa6, Ap5s1, Aph1b, Apobr, App, Por, Arhgap17, Arid5a, Arl5c, Armcx2, Arnt2, Asah2, Asap1, Asph, Atosb, Atp10a, Atp13a2, Atp1a1, Atp6ap1, Atp6v0a1, Atp6v1a, Atp6v1b2, Atp6v1c1,
Atp6v1g1, Atp7b, Atp8b4, Atrnl1, Axl, B3gnt3, B4galt5, B4galt6, Baiap2, Bcl2l14, Bcl3, Bin1, Bltp3b, Bmp2k, Bmx, Bpnt1, Btla, Btn1a1, Btn2a2, C5ar1, Calcrl, Calr, Camk1d, Camk2d, Camsap2,
Capg, Capn2, Card11, Card6, Cask, Casp7, Cast, Cav2, Ccdc80, Ccdc88a, Ccl2, Ccn3, Ccng1, Cd180, Cd300lb, Cd300lf, Cd300lg, Cd33, Cd34, Cd38, Cd44, Cd52, Cd68, Cd80, Cd81,
Cd93, Cdc42bpb, Cdkn1a, Cdkn2c, Cdkn2d, Cdr2, Cep85l, Cfp, Chn2, Chst1, Chst15, Cisd1, Ckap4, Ckb, Clec12a, Clec4d, Clec5a, Clec7a, Cln8, Cmtm3, Cnn3, Cntnap1, Cobll1, Colec12, Coro7,
Cp, Cpne3, Cpq, Cradd, Creb3, Creg1, Csf1, Csf1r, Csf3r, Csrp1, Cstpp1, Ctdp1, Ctnna2, Ctsb, Ctsl, Ctss, Ctsz, Cttnbp2nl, Cxcr3, Cxcr4, Cybb, Cyfip1, Cyth4, Dab2, Dcun1d3,
Degs1, Depdc1b, Dgat1, Dglucy, Dhrs3, Diaph2, Dlgap1, Dnajb11, Dnajb5, Dnajc10, Dnajc3, Dock10, Dram1, Dse, Dusp16, Dusp22, Dynlt5, E2f2, Edem1, Edem3, Eeig1, Egfl7, Egr1, Lbp, Elf1,
Emilin2, Enpep, Enpp5, Entpd1, Epsti1, Erg, Erlin1, Ero1b, Esyt1, Etv6, Evi2a, Evi5, Evl, Ezr, F13a1, Fam110c, Fam117a, Fam135b, Fam167b, Fam178b, Fam20a, Fam234a, Fbxo28, Fbxw4, Fcer1g,
Fcgrt, Fes, Fgd6, Fkbp1b, Fmnl1, Fndc3b, Fnip1, Fnip2, Fos, Frrs1, Frzb, Fut4, Fxyd7, Fyb1, G6pdx, Gapt, Gas7, Gfi1, Gfi1b, Glipr1, Glipr2, Glrx, Gng2, Gns, Golm1,
Gorasp1, Gpat3, Gpnmb, Gpr160, Gpr84, Gramd1b, Grn, Gsap, Gtf3c5, Gsr, Hacd4, Hal, Hcls1, Hdc, Herc3, Hexa, Hfe, Hic1, Hip1, Hivep3, Hmgn1, Hmox1, Hopx, Hp, Hp1bp3,
Hpgds, Hpse, Hsd3b7, Hspa5, Hspbp1, Hvcn1, Icam1, Ier3, IFI27L2, Ifi30, Ifnar1, Ifngr2, Igfbp4, Igsf6, Igsf8, Il10ra, Il10rb, Il13ra1, Il17ra, Il2ra, Il33, Il6ra, Il6st, Inpp4a, Irf5,
Irf7, Irf8, Irf9, Itga1, Itga3, Itga5, Itgam, Itgb2, Itgb5, Itgb7, Itm2c, Itprid2, Itpripl1, Itsn1, Kdm7a, KIAA0040, Kif1c, Klf2, Klf5, Klhl5, Krt23, L1cam, L3mbtl3, Lactb, Lamc1,
Lamp1, Lgals1, Lgals3, Lgmn, Lipa, Litaf, Lpxn, Lratd2, Lrch3, Lrp12, Lrrc8b, Lrrc8c, Lrrk2, Lsp1, Lst1, Ly6e, Ly9, Lyn, Macroh2a1, Maf, Maged1, Mamdc2, Mansc1, Maoa, Map3k20,
Map3k3, Map3k5, Map4, Map4k4, Mavs, Mboat1, Mef2a, Mef2c, Mef2d, Hgf, Mfge8, Mgat4a, Mgst1, Milr1, Mitf, Mkrn1, Mlkl, Mmp12, Mmp27, Mmp8, Mmp9, Mpo, Mpzl1, Mr1, Mrps31,
Msn, Psap, Mtmr3, Mtus1, Muc20, Myadm, Myl2, Myo15b, Myo1f, Myo6, Nagk, Napsa, Ncf1, Nck2, Nckap1, Ncoa7, Ndufa8, Nek6, Nfam1, Nfe2l2, Nfil3, Nhsl1, Niban1, Niban2, Nlrx1,
Nr2c1, Nrg1, Nrip1, Nsf, Nsmaf, Nt5e, Nxpe2, Oaf, Olfm1, Olr1, Id3, Osm, P2rx7, P2ry14, P4ha2, Pacc1, Pak3, Pag1, Parp14, Parp3, Parp8, Parp9, Pbxip1, Pcdha6, Pcdhgc3,
Pcp4l1, Pcyt1b, Pdia4, Pdia6, Pdk3, Pdlim5, Pdpn, Pea15a, Phyh, Pi4k2a, Pigt, Pik3c2g, Pik3r5, Pilra, Pkib, Plac8, Plau, Plaur, Plcl1, Pld4, Plek, Plekha1, Plekhm1, Plekho2, Plp2,
Plxnb2, Plxnc1, Pnp, Poglut3, Pou2f2, Pou6f1, Ppard, Ppfibp1, Ppm1h, Ppt1, Pram1, Prcp, Prdm2, Prdx1, Prdx4, Prkd3, Prkx, Prr13, Prr5, Prrg4, Cap1, Prune2, Ptafr, Ptgfr, Ptgr1,
Ptgs1, Ptk2, Ptms, Ptprj, Qpct, Rab19, Rab23, Rab7b, Rai14, Ralgds, Rara, Rasa4, Rasgrp3, Rassf3, Rbfox2, Rbm47, Rcbtb1, Rcsd1, Rgs3, Rgs8, Rhbdf2, Rin2, Rassf4, Ripor2, Rmdn2, Rnase4,
Rnf10, Zfp36, Rnf217, Rpgrip1, Rps6ka2, Rps6ka4, Rrm2, Rsu1, S100a10, S100a4, S100a6, S100a9, Samhd1, Sap30, Scn2b, Scpep1, Sdc1, Sec24d, Secisbp2l, Sel1l, Sell, Selplg, Sema4c, Sla, Septin10,
Serpinf1, Sesn3, Sgk3, Sgpl1, Sh2b2, Sh2b3, Sh3bp5, Shisa5, Shtn1, Sim2, Skic3, Skil, Slc11a1, Slc12a4, Slc15a3, Slc18a1, Slc2a6, Slc31a2, Slc35b4, Slc35c1, Slc37a3, Slc38a7, Slc40a1, Slc44a1, Slc44a2,
Slc4a8, Slc52a3, Slc66a3, Slc8a1, Slpi, Sltm, Smad1, Smap2, Snap29, Sntb1, Snx30, Soat1, Socs2, Xdh, Specc1, Spink2, Spring1, Sptlc2, St14, St6gal1, Stat1, Sting1, Stn1, Stom, Stx11,
Sulf2, Susd6, Sv2a, Syt11, Tagap, Tagln2, Tarm1, Tcf19, Tcf7l2, Tecpr1, Tespa1, Tfe3, Tfec, Tgfbr2, Themis2, Thsd1, Ticam2, Tifa, Tifab, Tinagl1, Tlr1, Tlr2, Tlr8, Tlr9, Tmcc3,
Tmem108, Tmem109, Tmem154, Tmem156, Tmem176a, Tmem176b, Tmem185a, Tmem237, Tmem268, Tmem38b, Tmem51, Tmod3, Tmsb10, Tnfaip1, Tnfrsf1a, Tnfsf13b, Tnfsf14, Tnfsf9, Tnks2, Tnni1, Tpd52, Tpm4, Tpst1, Trafd1, Trim26,
Trp53i11, Trpv2, Tsc22d1, Tspoap1, Ttc12, Ttc21a, Ttll9, Tulp4, Twf1, Txndc16, Tyrobp, Ube2l6, Ubl3, Ugdh, Unc93b1, Upp1, Usp25, Usp44, Vcan, Vdr, Vim, Vsir, Wsb2, Wt1, Xaf1,
Zbtb7b, Zdhhc7, Zeb2, Zfp385a, Zfp467, Zfp750, Zmat3, Zyx

Down-regulated or lower (1318):
Aacs, Aamp, Aarsd1, Aatf, Abcb10, Abcb6, Abcf1, Abcf2, Abcg1, Abhd14a, Abt1, Abtb1, Acad9, Acadl, Acadm, Acads, Acadvl, Acap1, Acd, Acly, Aco1, Acot7, Acsf3, Acsl1, Acsl3,
Acss1, Actl6a, Actr5, Adamtsl4, Adat1, Adgrb3, Adgrg1, Adgrl4, Adprhl1, Aebp1, Agap3, Aggf1, Agpat2, Ahctf1, Aimp1, Ak2, Ak4, Ak5, Akap8, Akap8l, Akt2, Aldh1a3, Aldh4a1, Aldh6a1, Aldh7a1,
Aldoa, Alg10, Alg2, Alkbh3, Alox5, Alyref, Anapc7, Angpt1, Ankrd10, Ankrd27, Ankrd9, Anks3, Anp32a, Anp32b, Ap4m1, Apex1, Apmap, Appl2, Aprt, Arhgap10, Arhgap33, Arhgap39, Arhgdib, Arih2, Arl11,
Arl2bp, Arrb1, Asb8, Ascc1, Ascl2, Ash2l, Asns, Atf4, Atg9a, Atg9b, Atp13a4, Atp1b1, Atp23, Atp5f1a, Atp6v0d1, Atrip, Aurka, Avpi1, B3gnt8, B4galt4, Bace1, Baiap3, Bckdha, Bcl2l1, Bcl7a,
Bcl7c, Bdh1, Bmal1, Bms1, Bnip3, Bnip3l, Bpifc, Brd3, Brf1, Bri3bp, Bsg, Btbd19, Btbd6, Btf3, C1qbp, C1qtnf12, C2cd5, Ca2, Ca4, Cables1, Cacfd1, Cacng4, Capn10, Capn5, Card9,
Carf, Cars1, Cass4, Cbr1, Cbx1, Cbx2, Cbx4, Ccdc137, Ccdc149, Ccdc28a, Ccdc40, Ccdc85a, Ccdc85c, Ccnb2, Ccno, Ccpg1, Cct2, Cct3, Cct4, Cct5, Cct8, Ccz1, Cd320, Cd37, Cdc16,
Cdc20, Cdc23, Cdc37, Cdc42ep3, Cdca4, Cdca7, Cdca8, Cdk10, Cdk17, Cdk2, Cdk5, Cdk7, Cdk9, Cdkn2aip, Cdyl2, Cebpz, Celsr1, Celsr3, Cenph, Cenpn, Cep128, Cep131, Cep170b, Cep44, Cercam,
Cerk, Cetn3, Cfap298, Cfap57, Cfl1, Chadl, Chchd1, Chchd3, Chchd4, Cherp, Chpf, Chst11, Chtf18, Ciapin1, Ciart, Clec3b, Clic4, Clint1, Clk3, Clpp, Cluh, Clybl, Cmpk2, Cngb1, Cnot10,
Cnot3, Coasy, Cog2, Cops3, Coq4, Coq8b, Cox7a1, Cox7a2l, Cpsf1, Cpsf3, Cpsf4, Crim1, Cry2, Cryz, Cs, Csgalnact1, Csk, Csnk2a2, Cst7, Cstf1, Ctcf, Ctdsp2, Ctnnal1, Ctps1, Ctsf,
Ctxn1, Cuedc1, Cul4a, Cux1, Cuzd1, Cwc25, Cyfip2, Cyp11a1, Cyp51, Dag1, Daglb, Dalrd3, Dazap1, Dbp, Dcaf4, Dctn1, Dctn2, Ddb1, Ddit3, Ddit4, Ddx10, Ddx17, Ddx18, Ddx21, Ddx27,
Ddx39b, Ddx41, Ddx42, Ddx46, Ddx47, Ddx51, Ddx56, Denr, Dexi, Dgkg, Dhcr24, Dhcr7, Dhx16, Diras2, Dkc1, Dlat, Dlst, Dmwd, Dnajb2, Dnajc11, Dnajc17, Dnajc6, Dnajc8, Dnmt3b, Dnttip2,
Dock9, Dolpp1, Gpt, Dus1l, Dusp5, Dusp6, Dync2i1, Dync2i2, E2f3, E2f4, Ebf1, Ebna1bp2, Ecd, Edc3, Ednra, Eef1a1, Eef1b2, Eef1g, Eef2, Eef2k, Eepd1, Efcab11, Egfl6, Ehd4, Eif1ad,
Eif2a, Eif2b1, Eif2b2, Eif2b3, Eif2b4, Eif2b5, Eif3b, Eif3f, Eif3g, Eif3k, Eif3l, Eif4a1, Eif4a3, Eif4b, Eif4ebp1, Ell, Ell2, Elp2, Elp5, Eme2, Emid1, Endov, Enkd1, Epb41, Eprs1,
Eral1, Ercc2, Ergic1, Ergic3, Ets1, Etv4, Evi5l, Ewsr1, Exo1, Exosc2, Exosc3, Exosc5, Exosc7, Exosc8, Ext2, Fads1, Fads2, Fam107b, Fam114a2, Fam133b, Fam184b, Fam185a, Fam50a, Fance, Fancf,
Farsa, Fbl, Fbxl20, Fbxl6, Fbxo3, Fbxo31, Fbxo7, Fbxw8, Fcf1, Fchsd1, Fcna, Fdps, Fer, Fermt3, Fev, Fgfrl1, Fitm2, Fkbp4, Fkbp5, Fli1, Flii, Flt3l, Fmnl2, Fn3krp, Fntb,
Focad, Foxo4, Fpgs, Frmd8, Fsaf1, Ftsj3, Fubp3, Fxr2, G3bp1, Gale, Galk1, Galnt14, Galnt18, Gars1, Gart, Gatad2a, Gatd1, Gbe1, Gcdh, Gcnt4, Gcsh, Gemin5, Get4, Gfod1, Gid4,
Glul, Glyr1, Gmeb1, Gmip, Gnas, Gnl1, Gnl2, Gnl3, Gnpat, Gpatch1, Gphr, Gpn3, Gpsm2, Gpx3, Gpx8, Grhpr, Grk6, Grtp1, Grwd1, Gsto1, Gtf2f1, Gtf2f2, Gtf2h1, Gtf2h3, Gtf2h4,
Gtf2i, Gtpbp4, Gys1, H13, H1f0, H6pd, Hagh, Hars1, Hars2, Haspin, Haus5, Hax1, Hbs1l, Hcar1, Hdac1, Hdac11, Hdac3, Hdgf, Hdgfl2, Heatr3, Herpud1, Hgh1, Higd1a, Hinfp, Hip1r,
Hira, Hirip3, Hmgb3, Hmgcr, Hnrnpf, Hnrnpl, Hras, Hrob, Hsd17b10, Hsf1, Hsf4, Hsp90ab1, Hspa14, Hspa9, Hspd1, Hspg2, Htra2, Iah1, Iars2, Ica1, Icam2, Ice1, Id1, Idh2, Idh3b,
Idh3g, Idi1, Ifrd2, Ift140, Ift54, Igbp1, Igf2bp1, Imp3, Ighmbp2, Ilkap, Impa2, Impdh1, Impdh2, Ing2, Inhbe, Insig1, Ints10, Ints11, Ints15, Ints2, Ipo5, Irs1, Isg20l2, Isyna1, Itga9,
Itgad, Itgb3, Izumo4, Jdp2, Josd1, Kars1, Kat7, Katna1, Katnb1, Kcnq3, Kctd13, Kctd20, Kctd3, Kdm1a, Kdm2b, Kdm4b, Kdm8, KIAA0930, Kif22, Kif3a, Kit, Klc2, Klc3, Klc4, Klhdc2,
Klhl21, Klhl23, Klhl6, Knop1, Knstrn, Krr1, Krt80, Kti12, Ktn1, Kyat1, L2hgdh, L3mbtl2, Lancl1, Lap3, Larp1, Larp1b, Las1l, Lat, Lax1, Ldha, Lhfpl1, Lhfpl5, Lig3, Limd2, Llgl1,
Lonp1, Lonrf1, Lpar1, Lrfn4, Lrig1, Lrp8, Lrrc41, Lrrn2, Lrwd1, Lsm14b, Lss, Lta4h, Ltbp3, Lvrn, Lyar, Macrod1, Maf1, Maff, Mak16, Maml3, Man1b1, Man2a2, Map2k6, Map3k10, Map4k2,
Map7, Map9, Mapkapk3, Marveld1, Matk, Maz, Mccc2, Mcf2l, Mcfd2, Mcm3, Mcm3ap, Mcm6, Mcm7, Mdh2, Meaf6, Med22, Med24, Megf11, Metrn, Mettl13, Mettl26, Mettl27, Mex3a, Mfng, Mfsd12,
Mgat5, Mgll, Mgst2, Mif, Mims2, Misp3, Mitd1, Mllt1, Mlst8, Mob3a, Mogs, Morn4, Mphosph10, Mpp2, Mpst, Mre11a, Mrgbp, Mri1, Mroh2a, Mrpl14, Mrpl19, Mrpl22, Mrpl3, Mrpl36, Mrpl43,
Mrpl49, Mrpl9, Mrps5, Msh2, Msi2, Msmo1, Mta1, Mta2, Mthfd1, Mthfd1l, Mthfd2, Mthfsd, Mvd, Mxd4, Myb, Mybbp1a, Mybl2, Myct1, Myl10, Mylk, Myo1e, N4bp3, Naa10, Naaa, Naaladl1,
Naca, Nap1l1, Nars1, Nat10, Nat8l, Naxe, Ncbp2as2, Ncbp3, Ndor1, Drg1, Ndufa10, Ndufs1, Ndufs7, Ndufv1, Ndufv3, Nedd4, Nefh, Nek1, Nek8, Nelfa, Nelfb, Nelfcd, Nelfe, Nfrkb, Nfs1,
Nfx1, Nifk, Nktr, Noa1, Nob1, Noc2l, Noc4l, Noct, Myc, Nol7, Nol9, Nolc1, Nop10, Nop14, Nop2, Nop53, Nop56, Nop58, Npepl1, Npm1, Npm3, Nrarp, Nrg2, Nrgn, Nsdhl,
Nsl1, Nsmce3, Nsmf, Nsun2, Nt5c2, Nucleolin, Nudc, Nup107, Nup133, Nup43, Nup62, Nup85, Nxf1, Ocm, Odc1, Ogfod1, Ogfod3, Or5i1, Orai2, Osr2, Otud1, Otud5, Oxa1l, Oxct1, Oxsr1,
P2rx5, Pa2g4, Pabpc1, Pabpc4, Pacs1, Pafah1b3, Paip2, Paqr5, Park7, Parn, Parp16, Parp2, Parvb, Patz1, Pawr, Pax8, Pbx2, pc, Pcbp1, Pcbp2, Pccb, Pcgf5, Pcgf6, Pcid2, Pck2,
Pcsk9, Pcyt1a, Pcyt2, Pdcd2, Pdcd6, Pde2a, Pde4b, Pdxp, Pebp1, Pecr, Per2, Per3, Pes1, Pex26, Pex6, Pfdn6, Pfkfb3, Pfkl, Pfkm, Pfkp, Pgm1, Pgp, Phb2, Phf10, Phf23,
Phospho1, Phykpl, Pigq, Pik3r2, Pin4, Pink1, Pip4k2b, Pip5k1b, Pisd, Pithd1, Pitrm1, Pkp4, Pla2g12a, Pla2g4a, Plcg2, Plcxd1, Plekha7, Plekhg1, Plk4, Plod1, Plpp3, Pmf1, Pmm1, Pmpcb, Pnpla2,
Poc1a, Poldip2, Pole3, Rpa2, Polr1b, Polr1c, Polr1g, Polr2d, Polr2e, Polr3e, Polr3h, POM121C, Pomgnt1, Pomgnt2, Pomt1, Pop5, Pou2f1, Ppa2, Ppan, Ppargc1b, Ppat, Ppil3, Ppm1a, Ppm1f, Ppm1g, Ppme1,
Ppp1r12b, Ppp1r12c, Ppp1r14c, Ppp1r15a, Ppp1r7, Ppp1r8, Ppp5c, Pprc1, Pqbp1, Prcc, Prdx3, Prelid1, Prelid2, Prkaa2, Prkab1, Prkaca, Prkar1b, Prmt5, Proca1, Prodh, Prpf31, Prr7, Prrc1, Prxl2a, Psat1,
Psmc1, Psmc5, Psmd7, Psmg1, Psph, Ptges2, Ptgr3, Ptk7, Ptpa, Ptpn1, Ptpn11, Ptprcap, Ptprf, Ptprr, Ptpru, Pttg1ip, Puf60, Pus7, Pwwp3a, Pxylp1, Pygl, Qars1, Qdpr, Qrich1, R3hcc1,
Rab3gap2, Rabl6, Rack1, Rad23a, Rae1, Ralbp1, Ranbp10, Rangrf, Rapsn, Rarg, Rasa2, Rasgef1b, Rbfa, Rbl2, Rbm10, Rbm15b, Rbm17, Rbm28, Rbm6, Rbm8a, Rcc1, Rcc1l, Rcc2, Rcl1, Rdh11,
Reep6, Relt, Rev1, Rexo1, Rfng, Rgcc, Rgs2, Rhno1, Rhof, Rhoj, Ric8a, Ring1, Riok1, Rmdn3, Rmnd5b, Rnase12, Rnaseh2a, Rnd1, Rnf130, Rnf144a, Rnf151, Rnf166, Rnf181, Rnf187, Rnf214,
Rnf26, Rnf4, Rnpepl1, Rnps1, Rpap3, Rpia, Rpl11, Rpl12, Rpl13a, Rpl14, Rpl15, Rpl17, Rpl18, Rpl18a, Rpl19, Rpl21, Rpl22, Rpl23, Rpl23a, Rpl24, Rpl26, Rpl27a, Rpl29, Rpl3, Rpl30,
Rpl31, Rpl32, Rpl35a, Rpl36a, Rpl39, Rpl4, Rpl6, Rpl7, Rpl7a, Rpl8, Rpl9, Rplp1, Rplp2, Rpp14, Rprd1b, Rps10, Rps13, Rps15, Rps15a, Rps16, Rps17, Rps18, Rps19, Rps2, Rps20,
Rps21, Rps23, Rps24, Rps25, Rps27a, Rps29, Rps3, Rps3a1, Rps4x, Rps5, Rps6, Rps7, Rps8, Rpsa, Rrn3, Rrp1, Rrp15, Rrp1b, Rrs1, Rsad2, Rsl1d1, Rsl24d1, Rtcb, Rtel1, Rundc1,
Rundc3b, Ruvbl1, Ruvbl2, Ryk, S1pr3, Sack1g, Sapcd2, Sars1, Sart1, Scaf11, Scaf4, Scaf8, Scrib, Sdad1, Sdf2, Sdr39u1, Sec22c, Selenoo, Sema4a, Senp3, Sephs2, Septin6, Septin8, Serbp1, Serpinb2,
Setdb1, Sf3a1, Sfswap, Sgk1, Sgsh, Sgsm2, Sh2b1, Sh3bp1, Sh3bp5l, Sh3pxd2b, Shmt1, Shmt2, Sigirr, Sipa1l1, Siva1, Six5, Skic8, Slc16a12, Slc19a1, Slc1a4, Slc20a1, Slc22a23, Slc22a3, Slc25a1, Slc25a39,
Slc26a11, Slc26a6, Slc29a1, Slc2a3, Slc2a8, Slc35b2, Slc39a7, Slc48a1, Slc52a2, Slc7a11, Slc7a6, Slco3a1, Smagp, Smarcb1, Smarcd1, Smc3, Smg5, Smim24, Smim7, Smpd4, Smu1, Smyd2, Smyd3, Snapc2, Snapc4,
Snip1, Snrpd1, Snrpg, Socs7, Sod2, Spag4, Spata24, Spdl1, Spint2, Spmip4, Spns2, Spns3, Spon2, Spout1, Sppl2b, Spry1, Spsb4, Sqle, Srebf2, Srm, Srp68, Srpk1, Srrm1, Srsf5, Srsf7,
Ss18l2, Ssbp3, St3gal1, St3gal3, St3gal4, Stard10, Stard7, Stat5a, Stc2, Steap3, Stip1, Stk24, Stk38l, Stk4, Stmn1, Stoml2, Strbp, Stxbp2, Stxbp5, Suclg2, Supt16, Supt5, Supv3l1, Surf6, Suv39h1,
Swap70, Syce2, Sympk, Syngr1, Tacstd2, Tada2a, Tada2b, Taf5l, Tap1, Tap2, Tars3, Tax1bp1, Tbc1d10c, Tbc1d16, Tbcc, Tbl3, Tcerg1, Tcf25, Tcf3, Tchh, Tcof1, Tcp1, Tcp11l2, Tef, Tex2,
Tfam, Tfap2c, Tfap4, Tfdp1, Tgfb2, Tgfbrap1, Tgif2, Tgm2, Thbs1, Thop1, Thra, Thtpa, Thumpd1, Timm17a, Timm17b, Timm29, Timm44, Timp2, Tinagl1, Tk1, Tkt, Tle6, Tm2d3, Tm7sf2, Tm9sf4,
Tma16, Tmem11, Tmem129, Tmem201, Tmem276, Tmem59, Tmem63b, Tmem86a, Tnk2, Tnpo2, Tns3, Tom1l1, Tom1l2, Tomm22, Tomm6, Tonsl, Top3a, Tox2, Tpcn1, Tpi1, Tprn, Traf4, Trak1, Trappc5, Trib3,
Trim27, Trim28, Trim46, Trim8, Trip13, Trmt2a, Trp53rkb, Trub1, Trub2, Tsfm, Tshz1, Tspan4, Tsr1, Tsr2, Tsr3, Tst, Ttc27, Ttc3, Ttc39c, Ttc7, Tti2, Tuba8, Tufm, Tulp3, Tusc2,
Twnk, Txlna, Txnrd1, Txnrd3, Uba2, Ubald2, Ube2i, Ubiad1, Ubl4a, Ubqln4, Ubtf, Ubxn1, Ubxn4, Uck1, Ucn2, Ucp2, Uevld, Uhrf1, Unc119b, Unc13a, Unc45a, Unkl, Upf1, Upf2, Uqcc1,
Uqcrc1, Uqcrc2, Uqcrfs1, Uqcrh, Usp10, Usp39, Usp5, Utp11, Utp14a, Utp25, Utp3, Uxt, Vars2, Vcf1, Vdac1, Vegfb, Vit, Vldlr, Vps16, Vps72, Wars1, Wdfy1, Wdr12, Wdr3, Wdr36,
Wdr43, Wdr45, Wdr46, Wdr48, Wdr5, Wdr6, Wdr73, Wdr74, Wdr90, Wipi2, Wiz, Wwc2, Xab2, Xpo5, Xpot, Yars1, Ybx1, Ybx3, Ydjc, Zbed4, Zbtb11, Zbtb12, Zbtb16, Zc3h14, Zc3h18,
Zc3h3, Zc3hc1, Zcchc14, Zdhhc8, Zfand2b, Zfp276, Zfp507, Zfp687, Zfp704, Zfp768, Zfp90, Zfyve27, Zhx2, Zmym3, Zmynd19, ZNF205, Zpr1

Study: GSE110178
